# RXRG knockdown 96h HT29

Organism: Homo sapiens
Source: Enrichr library L1000 Kinase and GPCR Perturbations
Set type: genes differentially expressed after knockdown, knockout, mutation or overexpression of the named gene
Resource: https://clue.io/

Up-regulated or higher (300):
AAMDC, ABCC5, ACKR5, ACOT13, ACTN3, ACVR1B, ADAM15, ADAM7, AGTR2, AIRIM, ALG12, ALG13, AOC4P, APBA2, APOBEC3F, AR, ARHGAP1, ARHGAP22, ARHGEF28, ARHGEF7, ARL4D, ARR3, ASCL2, ATG10, ATOH1,
ATP5MC2, ATXN8OS, AVPR2, AZGP1P1, BAIAP2L2, BBS9, BTN2A2, BTRC, C8A, C8B, CA5A, CALML3, CAMK2A, CAPZB, CBLB, CCDC121, CCNJL, CCNT1, CCR4, CCT8L2, CD37, CDKN1B, CDX1, CES3, CFHR5,
CHMP7, CHST5, CLDN5, CNR1, COL3A1, COL4A1, COLEC10, CSN3, CSNK1E, CSPG4, CTNNBIP1, CYBB, CYLC2, CYP2C8, DGCR11, DHRS3, DKFZP434C153, DNAH6, DNAJC28, DNASE1L3, DNMT3L, DUSP21, ECH1, EFNA3, EPB41L4A-DT,
EPHA3, EPHA7, EPHX2, ERN1, ESS2, EVX1, F13B, FAM117A, FAM153A, FAM174B, FES, FETUB, FGF20, FIG4, FLT3LG, FZD3, GALR3, GFER, GNL2, GPR137, GPR50, GPR88, GPRIN2, GPX2, GPX5,
GRIN2A, GRN, GSTA1, GTF3C2, GUCA1A, GUCY1B2, GUCY2C, H2BC13, H3-3B, HAO2, HCN4, HDAC3, HEMK1, HIF1AN, HIVEP3, HLA-E, HNF4A, HRK, HS3ST3B1, HSF1, HTR2A, HTRA2, IFNA10, IFNA14, IFNA7,
IFT57, IGL, INE1, INPP5B, INSL6, IRX4, JAG2, KCNJ4, KIAA0040, KLF15, KLHDC2, KLHL25, KLHL36, KLRF1, KRTAP5-8, LAMA4, LGI2, LIMS2, LINC01587, LOC729164, LPAL2, LRP3, LRRC17, LRRN2, LRTM1,
LTA, LTB4R, LY6G6C, MAGOH2P, MAML3, MANBA, MAPK11, MAPK3, MASP2, MC5R, MEF2A, MINAR1, MMP1, MOGAT2, MOS, MRAS, MRPL11, MRPS30, MTNR1A, MUC4, MYBPH, MYG1, N4BP3, NAA11, NAIP,
NCR1, NCSTN, NDST1, NEUROD2, NKX2-5, NMBR, NPM3, NPY4R, NUDCD3, NXPH3, OCLM, OPRPN, OR12D3, OR2S2, OR3A3, OR6A2, OR7C1, OTULINL, P2RX5, PACRG, PACSIN3, PAX1, PAX3, PAX7, PCSK6,
PDAP1, PDE1C, PDE8B, PDHA2, PEX13, PEX16, PPARA, PPFIA3, PPIP5K2, PPP5C, PQBP1, PROZ, PRRX2, PRSS8, PSG11, PSTPIP2, PVALB, RAPGEF4, RBM19, RDH16, REG1CP, RHPN1-AS1, RNF185, RPL39L, RPS14P3,
RPS17, RPS20, RPS28, RPS6, RPUSD2, RSPH6A, RUFY1, RUNX1T1, SAXO6, SCRIB, SDC3, SEC14L3, SEMA4F, SERPINA4, SERPINF2, SH3GL1, SH3PXD2A, SLC17A7, SLC22A1, SLC25A30, SLC30A10, SLC7A4, SMARCA1, SOX21, SP3P,
SPAG7, SPP1, SPP2, SRCAP, SSBP3, SSTR3, SSX7, ST7L, ST8SIA4, STAG3, STAP1, SULT1A2, SULT2A1, TAAR5, TACR2, TAS2R13, TAS2R7, TAT, TCP11, TDRD12, TESMIN, TF, TFCP2, TFCP2L1, TIMP3,
TK1, TMEM186, TMEM212, TMEM8B, TMSB15A, TRAF4, TRD, TSPAN9, TTC27, TTC9, TTPAL, TULP2, ULBP1, UTP14A, VPS33B, VPS8, VSNL1, WNT6, XCL1, ZNF136, ZNF22, ZNF471, ZNF544, ZNF696, ZNF816

Down-regulated or lower (300):
NUDT9, NRBF2, PKP4, SIGLEC5, FER1L4, HPCAL4, TOGARAM1, IFRD2, POT1, HSPA8, CXCR1, DHX30, SLC25A46, RBPMS, TMEM231, IHH, DDX11, PFKM, AMELY, SPHK2, CDKN2A-AS1, ACOX1, GNPTAB, MAP7D3, MPZL1,
MAP3K10, ICE2, GOSR2, ZNF484, UCP3, IFNAR2, ABRAXAS2, RPL6, SLC2A10, CEP295, TTC39A, PGC, RIPPLY3, TUBG1, GRM1, SLC35E3, SLC35A1, GABARAPL3, IMMT, JPT2, RHEB, TOB2, RXYLT1, RACK1, ETNK1,
SSR1, USP9X, KATNIP, SNX6, SLC31A2, EBNA1BP2, IER3, RHOT2, PDS5A, RB1, DNA2, PDE6G, PHLDA3, MFF, UBA5, SLC44A1, LMAN2L, METTL13, NAP1L2, GP1BB, AGTPBP1, HSPG2, PIKFYVE, EVI5, SLC19A4P,
CREBZF, DAPK1, ICMT, ADAMTSL4, SAP30L, CHPF2, VPS53, MPG, ASPM, FLII, MAPRE1, GNL3LP1, PLSCR4, ROM1, RMI1, ACOT11, EZH1, ADGRE5, CXCL2, ZSCAN2, OGFR, DYNC1H1, SLC12A4, DDR1, RPS23,
HIC1, ZNF175, PRIM1, ANKMY1, NPHS1, MTHFR, GYPE, MEGF9, TP53TG5, AKIP1, PHKG1, MTO1, RAB4A, DDX28, RFX3, MYL10, PLK3, PCDHGB5, MXRA8, NADK, PIN1P1, SNX4, LOC100506653, SPANXC, MED18,
BICD2, SMC1A, SMARCC2, PREX2, CLUL1, SLC25A21, MRPL20, BAG2, NUP205, TPM3, DLD, MBL1P, NF1, MATCAP2, PRCP, SBSPON, FIRRM, NPHS2, TMEM50A, CUL5, NPAT, LIME1, FTH1P5, EXOC2, MBOAT7,
PDCD5, SLC48A1, GPR107, BRAP, HEXA-AS1, FYB1, PTGS2, CASP8, TSG101, PSMD11, PLOD1, CLSTN3, ABCA7, GATA2, IQCK, SPAG1, TBL1XR1, BMP8B, NUP107, ALDOAP2, TAS2R4, GNAL, MAP6D1, AFF1, SEC22B,
FMNL1, ZMYND8, ENTR1, HNF1B, C9orf40, CHRNA9, ZDHHC6, TEX264, TOE1, CYP2U1, OR2H1, PDK4, PRKAA2, CCDC181, ADGRE3, TNFRSF10C, NARS2, RPL23AP53, XPA, NABP1, DPF1, SUZ12P1, REPS1, TGOLN2, SLC34A1,
RABIF, RSU1, NDST4, HES2, PXDN, ROBO4, NKX2-8, GLMN, CEBPB, FRS3, FBXW4P1, TMEM80, DYNLT3, PXMP2, FMO6P, LILRA2, SNCG, WDR44, EP300, FBN1, PRKAG2, CASP4, LXN, DUOX1, OR2H2,
SLC22A6, CNTN2, RPAP3, TAOK2, TMX1, CRYGC, HTN3, CLIC4, CDC23, SLC35F2, BNIP3, CDR2, WDR47, IL12A, SPOUT1, KCNK10, CSTF1, EGFL7, SCNN1B, HRAS, CCNT2, CD40LG, TEX261, NRCAM, ATP6V1D,
LMTK1, TRDN, ZNF37BP, NKX6-1, RPL3L, PPP1R3D, CCDC86, ECE1, PPA2, USP14, TAOK3, PDX1, PIGH, RPL7, SYNPO2L, PSMD12, BAG4, FEN1, N4BP2L2, CPT1A, TIMELESS, RASSF8, SIK3, PGGT1B, EHMT1,
FLCN, WIPF1, DDX10, MFSD11, MIF, R3HDM2, LARGE1, LPO, HRC, PSMC3IP, NFYA, LRRC49, RER1, NECTIN1, CDC50A, ANGEL2, RNASEH2B, IBA57, TOP3A, SERGEF, STK32B, ZKSCAN3, SLC29A2, SMC3, CLDN18
